Benproperine (phosphate)_NCI-H596
Homo sapiens, Harmonizome dataset Tahoe Therapeutics Tahoe 100M Perturbation Atlas

Benproperine (phosphate) perturbation in NCI-H596 cell line (Tahoe Therapeutics)

Set type: drug perturbation
Association: gene-drug perturbation associations by differential expression of gene following drug perturbation
Measurement: gene expression by RNA-seq

Increased expression (100):
CD55, ARID4B, SQSTM1, HSPH1, GPRC5A, HNRNPA1, PPP6R3, DCBLD2, NEDD4L, FNIP1, ZNF207, PCBP3, PIP5K1A, PRRC2C, LRRFIP1, FAT1, MYO6, NEK7, SIPA1L1, CXCL8, SETX, NIPBL, ZNF292, NDRG1, KMT2E,
CDC42, YAF2, ALCAM, LPP, DHX9, PNISR, YWHAZ, MYOF, PCCA, YWHAE, EP300, EGFR, PTK2, PLCB1, PHF3, RORA, TMSB4X, NAMPT, ZEB1, DSCAM, MICU1, NPEPPS, DHX36, RPL34, IGF2BP2,
RAB1A, GBE1, ESYT2, ANXA2, SMAD2, KCMF1, HNRNPK, HNRNPH1, SRPK2, RERE, PPP2R2A, FBXO11, GPBP1, ZSWIM6, ERBIN, KTN1, DHX15, EIF5, ZBTB20, JMJD1C, PDIA6, LAMA4, RPS27A, TXNRD1, CHD1,
FLNB, TTC3, PDE10A, KDM6A, STC1, RPS16, RPL11, ANKRD12, CLTC, SLC2A1, AGAP1, EIF3A, MACF1, TPM4, RPS12, CREBRF, KDM2A, ZNF638, ENO1, ANXA1, CALR, MKLN1, NPM1, MAPK8, SPRED2

Decreased expression (100):
CNOT2 ROBO2 CCNI GAPDH OGA FNDC3A NKD1 WSB1 BMPR2 ARFGEF2 KANSL1 IGFBP3 ELL2 CHD9 FAM13A SCD S100A10 ARHGEF12 BIRC6 ERO1A P4HA1 PRKDC RBPJ PLOD2 CANX
SMURF1 DCAF6 HDLBP MRTFA KMT2A BAZ2B GOLGA4 LUC7L3 TPR ZMYM2 SYNCRIP PAWR TMCC1 RAD51B FTL P4HB ROBO1 ETNK1 MARCHF6 GNPDA1 IRS2 NUP58 MT2A NAP1L1 PKM
RPL37 APBB2 MON2 RUNX1 FER RPL23 TEAD1 NAV2 CTNND1 SETD5 HSP90B1 RAB6A CALM2 ANKRD11 HSP90AA1 B2M ZC3HAV1 PGK1 PTMA GNB1 SIK3 GARS1 KMT2C PCBP2 SLC38A1
MED13 SH3D19 RPS20 FXR1 UBE2H ZFC3H1 HELZ CD46 RPL32 ITGA2 SEC31A RPS17 ZFHX3 RNF145 PDIA3 NCOR1 SMYD3 MMAB RICTOR CELF1 TENM3 RPS8 NGLY1 PPFIA1 SLC38A2
